# L-Eflornithine (monohydrochloride)_NCI-H661

Organism: Homo sapiens
Source: Harmonizome dataset Tahoe Therapeutics Tahoe 100M Perturbation Atlas
Set type: drug perturbation
Association: gene-drug perturbation associations by differential expression of gene following drug perturbation
Measurement: gene expression by RNA-seq

L-Eflornithine (monohydrochloride) perturbation in NCI-H661 cell line (Tahoe Therapeutics)

Increased expression (100):
- HSP90AB1 (heat shock protein 90 alpha family class B member 1)
- CDH10 (cadherin 10)
- CENPF (centromere protein F)
- ARL6IP1 (ARL6 interacting reticulophagy regulator 1)
- COL5A2 (collagen type V alpha 2 chain)
- ZEB2 (zinc finger E-box binding homeobox 2)
- CSDE1 (cold shock domain containing E1)
- PEG10 (paternally expressed 10)
- TOP2A (DNA topoisomerase II alpha)
- ZNF292 (zinc finger protein 292)
- PGAP1 (post-GPI attachment to proteins inositol deacylase 1)
- MRPS30 (mitochondrial ribosomal protein S30)
- TSC22D2 (TSC22 domain family member 2)
- SEMA3C (semaphorin 3C)
- NIPBL (NIPBL cohesin loading factor)
- MKI67 (marker of proliferation Ki-67)
- HNRNPA2B1 (heterogeneous nuclear ribonucleoprotein A2/B1)
- TRPS1 (transcriptional repressor GATA binding 1)
- H1-0 (H1.0 linker histone)
- RERE (arginine-glutamic acid dipeptide repeats)
- RAB1A (RAB1A, member RAS oncogene family)
- GPC3 (glypican 3)
- UBC (ubiquitin C)
- NUSAP1 (nucleolar and spindle associated protein 1)
- HSPD1 (heat shock protein family D (Hsp60) member 1)
- EEF1A1 (eukaryotic translation elongation factor 1 alpha 1)
- XPO1 (exportin 1)
- DSCAM (DS cell adhesion molecule)
- SUPT5H (SPT5 homolog, DSIF elongation factor subunit)
- G2E3 (G2/M-phase specific E3 ubiquitin protein ligase)
- HSP90B1 (heat shock protein 90 beta family member 1)
- RASAL2 (RAS protein activator like 2)
- SMC4 (structural maintenance of chromosomes 4)
- PPP1CC (protein phosphatase 1 catalytic subunit gamma)
- STAG2 (STAG2 cohesin complex component)
- PDGFC (platelet derived growth factor C)
- NOP58 (NOP58 ribonucleoprotein)
- ZNF608 (zinc finger protein 608)
- RAD21 (RAD21 cohesin complex component)
- TPX2 (TPX2 microtubule nucleation factor)
- APLP2 (amyloid beta precursor like protein 2)
- TMSB4X (thymosin beta 4 X-linked)
- DNAJC5 (DnaJ heat shock protein family (Hsp40) member C5)
- ANXA1 (annexin A1)
- YWHAE (tyrosine 3-monooxygenase/tryptophan 5-monooxygenase activation protein epsilon)
- NPM1 (nucleophosmin 1)
- CKAP5 (cytoskeleton associated protein 5)
- TEX11 (testis expressed 11)
- RBM39 (RNA binding motif protein 39)
- CRISPLD1 (cysteine rich secretory protein LCCL domain containing 1)
- NPR2 (natriuretic peptide receptor 2)
- USP9X (ubiquitin specific peptidase 9 X-linked)
- UBR4 (ubiquitin protein ligase E3 component n-recognin 4)
- XRCC6 (X-ray repair cross complementing 6)
- STMN1 (stathmin 1)
- BRMS1L (BRMS1 like transcriptional repressor)
- PPP1R12A (protein phosphatase 1 regulatory subunit 12A)
- MED13L (mediator complex subunit 13L)
- HP1BP3 (heterochromatin protein 1 binding protein 3)
- RSRC2 (arginine and serine rich coiled-coil 2)
- BACH2 (BACH transcriptional regulator 2)
- HDAC9 (histone deacetylase 9)
- SET (SET nuclear proto-oncogene)
- PHIP (PHIP subunit of CUL4-Ring ligase complex)
- AP3B1 (adaptor related protein complex 3 subunit beta 1)
- CENPE (centromere protein E)
- TLK1 (tousled like kinase 1)
- HUWE1 (HECT, UBA and WWE domain containing E3 ubiquitin protein ligase 1)
- ATRX (ATRX chromatin remodeler)
- KAT6A (lysine acetyltransferase 6A)
- POLR2B (RNA polymerase II subunit B)
- CEP350 (centrosomal protein 350)
- ECT2 (epithelial cell transforming 2)
- CKAP2 (cytoskeleton associated protein 2)
- UACA (uveal autoantigen with coiled-coil domains and ankyrin repeats)
- UBR5 (ubiquitin protein ligase E3 component n-recognin 5)
- ACSL3 (acyl-CoA synthetase long chain family member 3)
- HMGB2 (high mobility group box 2)
- SF3B1 (splicing factor 3b subunit 1)
- YES1 (YES proto-oncogene 1, Src family tyrosine kinase)
- ARFGEF2 (ARF guanine nucleotide exchange factor 2)
- CDH6 (cadherin 6)
- LIN28B (lin-28 RNA binding posttranscriptional regulator B)
- CALU (calumenin)
- SLC38A2 (solute carrier family 38 member 2)
- FBXO11 (F-box protein 11)
- MATR3 (matrin 3)
- RBM27 (RNA binding motif protein 27)
- ZDHHC20 (zDHHC palmitoyltransferase 20)
- EMP1 (epithelial membrane protein 1)
- ROBO1 (roundabout guidance receptor 1)
- MEF2C (myocyte enhancer factor 2C)
- CLSPN (claspin)
- RTN4 (reticulon 4)
- DENND4A (DENN domain containing 4A)
- TNFRSF19 (TNF receptor superfamily member 19)
- SNRNP200 (small nuclear ribonucleoprotein U5 subunit 200)
- TMEM39A (transmembrane protein 39A)
- TPM3 (tropomyosin 3)
- PRKDC (protein kinase, DNA-activated, catalytic subunit)

Decreased expression (100):
CADM2, CTNNA2, COL11A1, VIM, TMSB10, CTNNA3, RPS6, RPL35A, IMMP2L, GALNTL6, GAPDH, RPS16, RPS8, SIPA1L3, HCN1, PARD3B, COL1A2, SLIT2, RPS12, ISG15, HS3ST5, SNX6, HMCN1, MDK, HSPB1,
CDH4, ADGRL3, RPL11, ERBB4, NPAS3, FTL, ANKRD33B, RPL37A, ZFPM2, SCD, DST, CSMD3, EEF2, MAP4, RPLP1, NRG1, CABLES1, P4HA1, PCDH7, RPL5, BPTF, MRPS6, IGF2BP2, PRKRIP1, ACTG1,
RPS27A, B2M, FAM177A1, GNAS, FGF13, KPNB1, RPL31, DLG1, TPT1, CTBP2, CUX1, RPL36A, ZBTB20, NAP1L1, BNIP3, RIMS2, VPS13B, S100A10, FBXO17, SAMD4A, RPS10, HSPE1, TMTC2, LYST, EXOC4,
RPL23, RPS17, GNB1, RPL32, PPDPF, RIGI, NFKBIA, GAB2, UBE2K, RPS29, RAD51B, RPS19, PRTG, NCAM2, RPL34, SYT1, ESYT2, RPS13, TPM4, SLC38A9, PCDH9, GSE1, UBE2R2, FOXG1, TBL1X
